Organism: Homo sapiens
Source: DSigDB
Evidence: expression signature from Connectivity Map microarrays

Up in PC3 cells (2):
DDX3X, TAF9B

Compound: Prestwick-692
